Organism: Homo sapiens
Source: CM4AI KOLF21J CRISPRi Gene Perturbation Atlas, Harmonizome

Up-regulated genes (52):
- ADCYAP1R1 (ADCYAP receptor type I)
- ADGRG6 (adhesion G protein-coupled receptor G6)
- ANKFN1 (ankyrin repeat and fibronectin type III domain containing 1)
- ANO7 (anoctamin 7)
- BMPR1A (bone morphogenetic protein receptor type 1A)
- CACNA1H (calcium voltage-gated channel subunit alpha1 H)
- CCDC172 (coiled-coil domain containing 172)
- CIMAP3 (ciliary microtubule associated protein 3)
- CNBD1 (cyclic nucleotide binding domain containing 1)
- COL6A6 (collagen type VI alpha 6 chain)
- DPF3 (double PHD fingers 3)
- DSCAML1 (DS cell adhesion molecule like 1)
- EFCAB8 (EF-hand calcium binding domain 8)
- ELFN1 (extracellular leucine rich repeat and fibronectin type III domain containing 1)
- EML6 (EMAP like 6)
- EOLA1 (endothelium and lymphocyte associated ASCH domain 1)
- GLIPR1 (GLI pathogenesis related 1)
- GPC1 (glypican 1)
- GPR82 (G protein-coupled receptor 82)
- GRID1 (glutamate ionotropic receptor delta type subunit 1)
- HTR1A (5-hydroxytryptamine receptor 1A)
- ITPRID1 (ITPR interacting domain containing 1)
- LDHD (lactate dehydrogenase D)
- MDH1B (malate dehydrogenase 1B)
- NLGN4X (neuroligin 4 X-linked)
- NRP1 (neuropilin 1)
- OGN (osteoglycin)
- OMG (oligodendrocyte myelin glycoprotein)
- OSBPL1A (oxysterol binding protein like 1A)
- PDE2A (phosphodiesterase 2A)
- PIGQ (phosphatidylinositol glycan anchor biosynthesis class Q)
- PIK3C2A (phosphatidylinositol-4-phosphate 3-kinase catalytic subunit type 2 alpha)
- PLAC1 (placenta associated 1)
- PNMA8C (PNMA family member 8C)
- PUS10 (pseudouridine synthase 10)
- RASSF4 (Ras association domain family member 4)
- SCART1 (scavenger receptor family member expressed on T cells 1)
- SDE2 (spliceosome associated SDE2)
- SETD1A (SET domain containing 1A, histone lysine methyltransferase)
- SORBS2 (sorbin and SH3 domain containing 2)
- SPDYE17 (speedy/RINGO cell cycle regulator family member E17)
- SPRYD3 (SPRY domain containing 3)
- TMEM144 (transmembrane protein 144)
- TRNT1 (tRNA nucleotidyl transferase 1)
- TSGA10IP (testis specific 10 interacting protein)
- UBR1 (ubiquitin protein ligase E3 component n-recognin 1)
- WHR1 (winged helix repair factor 1)
- ZFAND2A (zinc finger AN1-type containing 2A)
- ZNF155 (zinc finger protein 155)
- ZNF365 (zinc finger protein 365)
- ZNF723 (zinc finger protein 723)
- ZNG1E (Zn regulated GTPase metalloprotein activator 1E)

Silenced gene: ATP5F1D
